Organism: Homo sapiens
Source: CM4AI KOLF21J CRISPRi Gene Perturbation Atlas, Harmonizome

Up-regulated genes (207):
LAIR1, C2orf78, CLRN2, NCF1, PPP1R16B, GP1BB, CASP5, XPO1, ACKR2, PAGE4, TTC24, PCDHGB2, CTXND1, CASQ2, OLIG2, PISD, SDR16C5, AHRR, LDLRAD1, CELA2A, OR10AG1, DUXA, PCDHGA3, HKDC1, NFKBID,
PEAK3, FOXB2, SLN, PLEKHG1, RAB3D, UBA5, TEX36, PPP1R10, TERB1, POTEC, SNTN, PNPO, TGM3, HSPA12A, SLC22A7, ATOH7, COX10, CES4A, PCDHGA7, FOXI2, EIF1AX, DOCK1, KRT20, SPINT4, RHEX,
RAB14, EPB42, HES7, TSSK1B, IL9R, USP26, OR1C1, IGF1R, EPHB3, LRRC38, ZNF556, CFAP276, TSPAN8, SELPLG, GOLGA6D, SFTPD, LAMP5, CST7, PABPN1L, SCRT1, IP6K3, CASQ1, HLA-E, ZXDB, FST,
MCM3, PITX1, CLDN16, GEMIN6, MAP3K19, C15orf62, PRR4, DDX53, FSHR, EFCC1, FCAR, SLC22A15, PLGLB2, PRSS22, SLC26A4, UBE2R2, P2RY2, NOP14, CX3CR1, BATF3, SLC2A9, EPPIN, ING1, OR51B2, NPR3,
PBOV1, TLR8, C6orf58, PATE4, HES2, FGF10, CUL5, SULT2A1, ZNF541, TTC36, PGR, MAGEA12, TEX13C, HS3ST6, FGB, SPON1, TSLIG3A, HEATR9, BIRC3, TIGIT, EGR2, SH3GLB1, CDKN2B, EHBP1, ADAMTS15,
COXFA4L2, IL25, SCML4, BANF2, CEACAM21, TRIM77, TSGA13, VSIR, EIF4E1B, PSME4, ADRA1D, IFNE, PIGS, LY6S, HLF, RTN4RL1, NT5DC4, XPO4, CGA, CCDC7, KMO, ANKRD62, FAM228B, BMP5, MC5R,
ECM1, ERVFRD-1, KRT3, OR52A1, CA6, FHIT, PFKFB1, LIPK, PYGO1, NDRG1, GALR3, PIWIL1, TMPRSS6, KSR1, FAM3C, TMEM150B, CCDC175, MUC5B, ARMCX5-GPRASP2, ADCYAP1R1, OASL, ADAMTSL5, TMEM63A, ACSBG1, MINDY3,
VPS26B, AKR7A3, VWC2, RSPH10B2, GGN, ISL1, PBXIP1, PRRG4, SLC6A20, SCNN1B, SERINC4, SLAMF1, GNPDA2, CLRN1, LYG1, DRC7, ABCC12, CIMAP1B, SH3RF2, SIX5, CAMKV, LMX1A, SCIN, DEFB109B, GLYAT,
ELSPBP1, PROX2, MIOX, S100Z, PPP6C, RBP4, INTS6

Silenced gene: TEX41
